# BRD-K67100011_Pivmecillinam hydrochloride_HCC515_24.0_h_10.0_um

Organism: Homo sapiens
Source: Harmonizome dataset LINCS L1000 CMAP Signatures of Differentially Expressed Genes for Small Molecules
Set type: small molecule perturbation
Association: gene-small molecule associations by differential expression of gene following small molecule perturbation
Measurement: gene expression by L1000 assay

Increased expression (104):
1060P11.3 ADIRF AQP3 ASPN ASS1 AZGP1 BID BMP4 CA2 CASP10 CD24 CD40 CDC42EP3 CDH1 CES2 CKB CLCA4 CLDN8 CPE CTNND1 CYP3A5 CYP4B1 DAXX DLK1 DOK5
EHF EPCAM FBXL12 FCGBP FGFR2 FOXF2 FRZB FZD1 GATA6 GJA1 GREM1 GSTA1 H1-2 H2AC8 H2BC21 H2BC5 H3C10 HK2 HLA-DRA HSD11B2 HSP90AB1 HSPA4 INSM1 ISYNA1 JCHAIN
KRT19 LGALS4 LPAR6 LUM LYZ MAFF MBOAT7 MMP2 MT1E MT1F MT1G MT1X NDRG2 NELL2 NR2F1 NVL NXN OBSL1 OPHN1 ORC1 PCK2 PID1 PIK3CA PLA2G4A PLPP3
PRR15L PRUNE2 PTGER4 PTGS1 PTPRF PTPRK RAB21 RAI14 RGCC SDC4 SELENBP1 SERPINA1 SLC27A3 SLC5A3 SRGN SST STC1 STS SUPV3L1 TBXA2R TESK1 TMEM158 TMEM176B TNNT1 TRAP1
TTN VEGFA XIST ZNF580

Decreased expression (43):
- SMAD2 (SMAD family member 2)
- MYO6 (myosin VI)
- RBM3 (RNA binding motif protein 3)
- GPX3 (glutathione peroxidase 3)
- TXNDC9 (thioredoxin domain containing 9)
- RPS26 (ribosomal protein S26)
- SORBS1 (sorbin and SH3 domain containing 1)
- CD59 (CD59 molecule (CD59 blood group))
- AGR2 (anterior gradient 2, protein disulphide isomerase family member)
- PIK3R1 (phosphoinositide-3-kinase regulatory subunit 1)
- TUBB2B (tubulin beta 2B class IIb)
- ANXA5 (annexin A5)
- TUBB2A (tubulin beta 2A class IIa)
- DDX3Y (DEAD-box helicase 3 Y-linked)
- BMI1 (BMI1 proto-oncogene, polycomb ring finger)
- BST2 (bone marrow stromal cell antigen 2)
- PRSS23 (serine protease 23)
- ACOT9 (acyl-CoA thioesterase 9)
- PMEPA1 (prostate transmembrane protein, androgen induced 1)
- UPK1B (uroplakin 1B)
- S100A2 (S100 calcium binding protein A2)
- SNX10 (sorting nexin 10)
- ALDH1A3 (aldehyde dehydrogenase 1 family member A3)
- HOXB7 (homeobox B7)
- PCDH9 (protocadherin 9)
- SLC39A6 (solute carrier family 39 member 6)
- RPS27L (ribosomal protein S27 like)
- TNC (tenascin C)
- NFIB (nuclear factor I B)
- ACLY (ATP citrate lyase)
- SYNM (synemin)
- LAMC2 (laminin subunit gamma 2)
- ATMIN (ATM interactor)
- DHRS7 (dehydrogenase/reductase 7)
- CCL18 (C-C motif chemokine ligand 18)
- EIF1AY (eukaryotic translation initiation factor 1A Y-linked)
- HOXC6 (homeobox C6)
- GSTA4 (glutathione S-transferase alpha 4)
- SPRR1B (small proline rich protein 1B)
- TSPAN13 (tetraspanin 13)
- PAK1 (p21 (RAC1) activated kinase 1)
- CXCL8 (C-X-C motif chemokine ligand 8)
- GPATCH8 (G-patch domain containing 8)
